Set: ST-4029487
Species: Homo sapiens
Database: Enrichr library LINCS L1000 Chem Pert Consensus Sigs
Set type: genes differentially expressed after treatment with a drug or compound
Resource: https://maayanlab.cloud/sigcom-lincs/#/Download

Up-regulated or higher (248):
ABCB6, ACTA2, ADCY3, ADH5, ADO, AKAP12, AKR1C3, AKR7A2, AKT3, ALCAM, ANK2, AOC1, AOC3, ARHGDIB, ARHGEF6, ARMCX1, ARMCX2, ARMCX6, ARTN, ASCL1, ATP2A3, ATP2C2, ATP6V0E1, BATF, BMI1,
BTG2, CANT1, CAPN6, CCDC47, CCNB1, CCNE2, CD46, CDH1, CEACAM1, CEACAM5, CEACAM6, CFH, CHST15, CHST2, CHSY1, CMTM6, COL14A1, COQ8A, CORO1A, CPNE3, CPT1A, CREB1, CST1, CSTA, CXCL12,
CXCL14, CXCL2, CXCL8, CYBA, CYP2J2, DCN, DCPH1, DEFA5, DEFA6, DEGS1, DEPTOR, DHRS7, DIAPH2, DIPK1A, DLK1, DMD, DNAJC12, DNASE1L3, DNMBP, DPEP1, DPYSL2, EAF2, EEF1E1, EGLN3, EGR2,
EHD3, EHF, EIF5, ELF5, EMP2, ENO1, EPCAM, EPHB2, ERBB3, ETNK1, F2RL1, FABP4, FABP5, FAM234B, FAR2, FBXO5, FCHSD2, FERMT1, FGFR1, FMO2, FRZB, FUT8, FXYD3, GALC, GALNT14,
GALNT3, GEMIN4, GGH, GNAS, GNL2, GPC3, GPX2, GPX3, GRAMD4, GREB1, GSPT2, GSTM3, GYG1, HBB, HBZ, HCLS1, HGF, HK2, HLTF, HMGN3, HSPA12A, HSPA14, ICAM2, IFI16, IFI27,
IL2RG, IL6ST, ING2, IRF4, ITFG1, KAZN, KCNJ16, KLF10, KLF4, KPNA2, KRT19, L1TD1, LEFTY1, LGALS3BP, LIPG, LPCAT1, LUM, LXN, LY75, LY96, MAF, MAGEA12, MAGEA3, MAGEA6, MAGED1,
MAN1A1, MAPK13, MGAT2, MGLL, MTERF3, MTMR1, MYB, MYH11, NEDD9, NIT2, NOP16, NSDHL, OBSL1, OGN, OXTR, P3H2, PCMTD2, PCOLCE2, PCSK6, PDGFRA, PHIP, PHLDA1, PHLDA2, PIN1, PLAT,
PLIN2, POSTN, PROM1, PTGER4, PTGIS, PTHLH, PTK2B, PVALB, RASSF2, RBM47, RBP1, RCAN1, REEP5, RET, RFX5, RMDN1, RNASET2, RNF128, SCNN1B, SERPINE2, SFN, SH3BP4, SHCBP1, SLC25A36, SLC2A1,
SLC35G2, SLC5A6, SMPDL3A, SNX11, SOCS1, SORBS3, SOSTDC1, SPINK5, SPINT2, SPTSSA, SRPX, SRSF7, STAR, STARD7, SUCO, SUV39H1, TAP1, TBC1D9, TBC1D9B, TFF1, TFPI, TIGAR, TIMM22, TJP2, TLE3,
TM4SF1, TMED5, TMEM70, TMT1A, TNFRSF17, TNFSF10, TNS1, TNS3, TOR1AIP1, TOR3A, TRA2B, TSLIG3A, TSPAN8, TTC39A, TXNDC9, UBA5, XPO7, YTHDF1, ZMPSTE24, ZNF185, ZNF512B, ZNF586, ZNF589

Down-regulated or lower (239):
ACACA, ACSL1, ACTN1, ADAMTS5, ADCY2, AHNAK2, AK5, ALDH1A3, ALDH6A1, AMIGO2, AMPH, ANKRD28, ANP32B, ANXA1, APCS, APLP2, APOC1, AQP1, ARPP21, ATF3, ATF5, ATP2B1, ATP5PD, ATP6V0E2, ATP9A,
AUTS2, AVPI1, BAG1, BEX1, BIN1, BRD4, CAMK2N1, CAP2, CASP2, CCN1, CCN2, CCNF, CD40, CD52, CDK19, CEBPB, CHEK1, CHMP1B, CHN1, CHP1, CLIP1, CLTA, CNN3, CNPY3, COL11A1,
CSNK1E, CSRP1, CSRP2, CTDSPL, CXADR, CYBB, CYP2E1, DCBLD2, DHRS3, DMXL2, DNAJB4, DSP, DUSP8, ECHDC2, EIF2S3, EIF4G1, EIF5A, EMX2, ENC1, ERGIC3, F3, FADS1, FADS2, FBN2, FCER1G,
FGL1, FKBP5, FOXG1, FOXO1, FUT9, GABRP, GC, GCLC, GLG1, GLUL, GNB2, GNLY, GPX4, GRB10, GRIA2, GSDMB, GSR, GSTZ1, GTF2I, GTPBP2, HBP1, HDHD5, HELLS, HERPUD1, HIPK3,
HMGA1, HMOX1, HNRNPH1, HOMER3, HP, HPX, HSD17B6, HSPA9, ID2, ID3, IFI30, IFRD2, IL7R, IMPA2, IRS2, ITGB1, JUND, KDSR, KLF5, KLF6, KLF9, KLK10, KLK11, KLK5, KRT17,
KRT7, LAMP1, LCK, LDOC1, LRIG1, LSM5, MEA1, METRN, MKNK1, MMP11, MMP13, MPC2, MRPS16, MTUS1, NBEA, NFAT5, NGRN, NMT2, NPIPA1, NR1H3, NUCKS1, NUP85, NUTF2, OLFML2B, OLR1,
OPHN1, OSBPL1A, OSR2, PBX3, PCGF2, PDP1, PEX6, PHF20, PILRB, PLCB3, PLEKHA1, PLXNB1, PNRC1, POLR1D, POLR2L, PPFIBP1, PPL, PPP1R10, PRKDC, PRUNE1, PSMD9, PSMF1, PXDN, RAB13, RAB14,
RBP4, RDX, RFNG, RIN2, RND3, RNF167, RNMT, RPS25, RTN3, S100A2, S100A9, SCARB2, SCG5, SCUBE2, SERPING1, SERPINH1, SLC1A3, SLC27A3, SLC4A4, SLC7A11, SLPI, SMAD5, SMG1, SNCAIP, SPIN1,
SPOP, SRC, SST, STT3A, STUB1, SUMO4, TAGLN, TARP, TBX3, TEAD1, TEX10, TFR2, TGIF1, TKT, TLE1, TM4SF4, TMEM47, TMOD3, TMSB15A, TNC, TNFRSF12A, TNIK, TPM2, TRIM29, TRIP6,
TYROBP, UBE2H, VASP, VPS51, VPS72, VTN, WASL, WBP2, WDR7, WSB1, YBX3, ZCCHC14, ZCCHC2, ZNF331
